CPC006 SKM1 6H-cyclosporine-10.0
Homo sapiens, Enrichr library LINCS L1000 Chem Pert

Set type: genes differentially expressed after treatment with a drug or compound
Resource: https://clue.io/

Up-regulated or higher (139):
MYDGF CACYBP PRR14 ARHGAP12 ARHGAP19 ASRGL1 ULK2 TP53AIP1 DKFZP434A062 CEP72 CDHR1 ENSA HUS1 FGFR2 ITGB5 DUSP5 DSG2 REX1BD POLD4 IFT81 BTF3P11 ANKRD10 IMPDH1 C5 B4GALT7
ASMT PATZ1 HSBP1 ADSL PTGDR AP1S1 CD93 TANC2 ALG8 OLFML2B PRPF18 ACTL7A CAP2 CD40 HUNK ERC2-IT1 PIGH TAF4 CAV2 BATF NR2E3 TRIM13 TBC1D1 CEP76 GRK6
KRT31 HECW1 ATP2A3 KIR3DL1 HNRNPA3 NOX1 APOL3 COL2A1 KATNA1 CEBPB ERLIN1 P2RY2 ITGA4 C2CD5 PPFIBP2 XK ITGB4 MFNG CDC14A GPHN CTRB2 TRAK2 MARS1 TOX4 ST8SIA3
IFNGR1 EXOSC4 NR4A3 IL13RA1 PPP2R5D PVALB IL22RA1 BTBD2 IER3IP1 BFSP1 CCND2 DYNC1LI2 CBX8 LGR5 PRKX CDH3 CYP2W1 JUN ATP1B1 ARMH3 AK2 BMP7 DYNC2LI1 DSC2 APAF1
FSD1 ABR KCNN4 PRB1 UTP25 DKK3 TJAP1 ACTL7B MAIP1 OGFOD3 PDE4DIP HMOX1 COA1 APOOL GUF1 MAP3K7 DNAH9 DNAJC6 IFNAR1 CRTAP IPO9 TDP2 PPIA BRD3OS CHST5
APOL5 TCP10L3 IGFALS TAF6 SNCA ATP8A2 ANK2 CHRDL1 ADH5 AREG MPZL1 DSN1 CLCN7 KCNJ16

Down-regulated or lower (79):
CDC42BPA ZYX CYB5B FGFR1 DUSP7 FKBP1A IL1R1 GABPB1 PLEKHH3 TBP ADRB3 ATP2B2 C6orf62 ZSCAN12 DLG1 CALD1 ZZEF1 ADCK2 ALDOA ARPC2 ZNF839 CLINT1 MELK RBPMS ZNHIT2
APMAP ADAP1 CYP3A43 KIF5B MAP3K12 OPLAH AGL AMPD2 ST6GAL1 ADSS2 ZNF79 HTRA1 BPESC1 GAPDH ZNHIT6 FOXG1 DNAJC4 PYCR1 EPB41L1 GPX2 ZNF783 NRF1 EPS8 ABCG1 COLGALT2
ATP5MG ACSBG1 TMEM109 CPNE6 PAIP1 CDKN1C BAHD1 CAT DDX19A AHCYL2 EPHA3 DIPK2B BMP1 GPR65 CDH2 DEPDC1 BNC1 BRF2 CLEC1B CAPRIN1 CACNB2 BTC CDC14B CREB3L1 DYNLT3
CYLD BCLAF1 ZSCAN16 PRRC2C
